STK32B
Homo sapiens, Enrichr library LINCS L1000 CRISPR KO Consensus Sigs

Set type: genes differentially expressed after knockdown, knockout, mutation or overexpression of the named gene
Resource: https://maayanlab.cloud/sigcom-lincs/#/Download

Up-regulated or higher (246):
ABCA1 ADAT1 ADGRG2 ADGRG6 ADM AEBP1 ANGPT2 APOBEC3A APOBEC3B APOD BGN BOP1 BSG CA12 CALD1 CCL20 CCN1 CCN2 CD320 CD3D CD44 CD59 CD93 CDCA4 CDHR1
CDKN1B CEACAM1 CEACAM6 CEACAM7 CEACAM8 CEMIP CLCA1 CLCA2 COL11A1 COL2A1 COL4A1 COL4A2 COMP CREG1 CRELD2 CRIP1 CRYAB CSRP1 CSTA CYP3A5 DBN1 DCT DEFA4 DENND2D DERA
DMBT1 DMD DNMT3B DPM3 DUSP2 EDN1 EDNRA EGR3 EHD1 EIF6 ELF1 EML3 EOGT EREG ESM1 F12 F2R F2RL1 FABP1 FAP FCN1 FGF13 FGFR1 FRZB FUCA1
FXYD3 FZD5 GALC GALNT14 GCG GJA1 GLI2 GM2A GMFG GPER1 GPR137B GPX7 HEPH ID1 ID2 ID3 IFI27 IFITM1 IFITM2 IGF2BP3 IKBKE IL1B INHBA ISG15 ITPR3
JAG1 KCNE4 KDM6A KLHL21 KRT1 KRT14 KRT20 L1TD1 LAMB1 LEF1 LGALS2 LGR4 LGSN LIMK2 LMCD1 LPCAT1 LRP4 LTBP1 LTBP3 LYZ MAFB MAGEA12 MAMLD1 MAP4K4 MARCKS
MCAM MFAP5 MGAM MMP9 MT1E MT1F MT1G MT1H MT1HL1 MT1X MT2A MUC5B MYO1B NAMPT NBPF10 NETO2 NID1 NLRP2 NOTCH2NLA NPY1R NT5E NUDT4 OSBPL10 OXA1L OXCT1
PAK6 PDLIM2 PHF20 PHLDA2 PIP PLCXD1 PLIN2 PLK2 PLN PLP1 PLPP3 PMEL POLE2 POLR2L POLR3G POLR3K POU2AF1 PPIF PPP2R3C PRPS1 PSMB8 PSMD10 PTPRZ1 PTX3 PUDP
RAB11FIP1 RAI14 RBM3 RGCC RNASET2 RPIA RRP12 RSAD2 S100A12 S100A14 S100P SCAND1 SCG2 SCGB2A1 SCRG1 SCUBE2 SCYL3 SDF4 SELENOW SERPINA1 SERPINB2 SERTAD2 SI SLC25A6 SLC26A2
SLC26A3 SLC2A5 SLC30A1 SLC37A4 SLC6A8 SMPDL3A SNRNP200 SNRNP25 SPARC SPARCL1 SRI ST13 ST6GALNAC2 STK17A STK26 SUCO SYCP2 TAC1 TBX2 TENT5A TFRC THBS1 TICAM1 TIMP3 TMC5
TMED3 TMEM131L TPD52L2 TREM1 TSNAX TSPAN13 TTC39A TUBB2A TXNDC9 TYRP1 USP7 VAMP5 VCAN VPREB1 VPREB3 WEE1 WWTR1 YKT6 ZG16 ZNF185 ZNF423

Down-regulated or lower (242):
ABHD4 ABHD6 ACAT2 ADAM28 ADGRG1 AHCYL1 AK4 AKR1C1 AKR1C2 AKR1C3 ALCAM ALDH3A1 ALDH6A1 AMACR AMIGO2 ANKRD10 APOC1 ARAP2 ARG2 ARMC8 ARTN ASNS ASS1 ATF3 AUTS2
BAG3 BASP1 BCAM BCAT1 BEX3 BHLHE41 BIN1 BLNK C1R CALB1 CAMK1 CAMK2B CAP2 CASP2 CAST CBS CCDC28A CCR2 CD53 CD9 CDC42SE1 CERS6 CES1 CFI CGA
CHAC1 CHN1 CHN2 CHODL CLDN10 CLEC10A CLN5 CMC2 COL9A2 COLEC12 COPS7A CPA3 CPVL CRYBG1 CSF2RB CST1 CTNNAL1 CUL2 CUX2 CXCL14 CXCL2 CYTIP DAPK1 DDIT4 DIRAS3
DNAJC1 DYRK4 EGFL6 EIF5A EPS8L1 F3 FAM107A FAM120A FAM171A1 FARP1 FBN2 FBP1 FCER1A FDX1 FLOT1 FOXF1 FRMD4B GATA2 GCNT1 GFOD1 GNAQ GPX2 GREM1 GSTA1 GUCY1A1
HBS1L HERPUD1 HIF1A HLA-DQA1 HMG20B HMGN3 HOOK2 HOXA5 HP HPCAL1 HPD HSD11B1 IFNGR1 IGFBP5 IGHMBP2 INSIG1 INSR JUND KIF5B KLK10 KLK6 KRT19 KRT5 KYNU LEPROT
LGR5 LMBRD1 LMO4 LPL LZTS3 MAL MAP7 MCCC2 MCTP1 MCUB MECOM MELK MKNK1 MLF2 MMP12 MMP7 MSRA MXI1 MYCL NEBL NELL2 NMU NRP1 NTRK2 NTS
NUP85 PARP8 PBX1 PBX3 PCDH9 PELI2 PERP PFKP PFN1 PHGDH PIGB PIPOX PITX1 PJA1 PLCB3 PLEKHO1 PPARG PRKACA PRKAR2B PRPF4 PSAT1 PTN PTPRO RARRES1 RBP4
RGS16 RNF167 ROBO1 ROGDI RPS6KA2 S100A11 S100A2 SAMHD1 SCD SCNN1A SEL1L3 SEMA4D SHB SIM2 SLC34A2 SLC38A1 SLC39A8 SLC7A1 SLC7A11 SLCO1B3 SLCO3A1 SLIT2 SMARCA2 SNCA SOCS2
SOX9 SPAG7 SPIN1 SPP1 SPRR3 SPTLC1 SRSF4 SV2A TACSTD2 TAOK3 TBL1X TBL1XR1 TBXAS1 TDO2 TLE4 TM6SF1 TMED2 TMEM176B TMEM45A TMPRSS3 TMPRSS4 TNFRSF1A TNFRSF21 TPBG TPD52L1
TPSAB1 TPSB2 TREM2 TRIM16 TRIM29 TRIP6 TXN UBA6 UCHL1 UCHL3 UGDH XBP1 YBX3 YWHAZ ZDHHC11 ZNF395 ZNF91
